# CPC004 HA1E 6H-chloroxine-10.0

Organism: Homo sapiens
Source: Enrichr library LINCS L1000 Chem Pert
Set type: genes differentially expressed after treatment with a drug or compound
Resource: https://clue.io/

Up-regulated or higher (80):
- DCLK1 (doublecortin like kinase 1)
- ESR1 (estrogen receptor 1)
- HTR3A (5-hydroxytryptamine receptor 3A)
- WASHC3 (WASH complex subunit 3)
- NFKBIE (NFKB inhibitor epsilon)
- GFPT1 (glutamine--fructose-6-phosphate transaminase 1)
- ENDOU (endonuclease, poly(U) specific)
- JPT2 (Jupiter microtubule associated homolog 2)
- ABI2 (abl interactor 2)
- IL16 (interleukin 16)
- PDIA6 (protein disulfide isomerase family A member 6)
- SUV39H1 (SUV39H1 histone lysine methyltransferase)
- CST6 (cystatin E/M)
- CEP76 (centrosomal protein 76)
- PLS1 (plastin 1)
- DPM2 (dolichyl-phosphate mannosyltransferase subunit 2, regulatory)
- ALDH3A2 (aldehyde dehydrogenase 3 family member A2)
- NALF2 (NALCN channel auxiliary factor 2)
- CYP1A2 (cytochrome P450 family 1 subfamily A member 2)
- CXCL9 (C-X-C motif chemokine ligand 9)
- PTK2B (protein tyrosine kinase 2 beta)
- SNAP25 (synaptosome associated protein 25)
- ACBD3 (acyl-CoA binding domain containing 3)
- HEMK1 (HemK methyltransferase 1, mitochondrial release factors N(5)-glutamine)
- BIRC2 (baculoviral IAP repeat containing 2)
- MFNG (MFNG O-fucosylpeptide 3-beta-N-acetylglucosaminyltransferase)
- CFH (complement factor H)
- NPM1 (nucleophosmin 1)
- NKAPD1 (NKAP domain containing 1)
- CLCNKB (chloride voltage-gated channel Kb)
- CCDC144A (coiled-coil domain containing 144A)
- ABR (ABR activator of RhoGEF and GTPase)
- ADRA1A (adrenoceptor alpha 1A)
- DCAF11 (DDB1 and CUL4 associated factor 11)
- SGF29 (SAGA complex associated factor 29)
- FLJ42627 (uncharacterized LOC645644)
- MAPRE3 (microtubule associated protein RP/EB family member 3)
- ZNF839 (zinc finger protein 839)
- CBLL1 (Cbl proto-oncogene like 1)
- HSPG2 (heparan sulfate proteoglycan 2)
- ADCYAP1 (adenylate cyclase activating polypeptide 1)
- TCP11L1 (t-complex 11 like 1)
- AASS (aminoadipate-semialdehyde synthase)
- ERG (ETS transcription factor ERG)
- WWC2 (WW and C2 domain containing 2)
- APEH (acylaminoacyl-peptide hydrolase)
- GTF2H2B (general transcription factor IIH subunit 2B (pseudogene))
- BEX4 (brain expressed X-linked 4)
- CENPS (centromere protein S)
- GHR (growth hormone receptor)
- UTP25 (UTP25 small subunit processome component)
- FAM234B (family with sequence similarity 234 member B)
- PVT1 (Pvt1 oncogene)
- PLCE1 (phospholipase C epsilon 1)
- GYS1 (glycogen synthase 1)
- TRIM13 (tripartite motif containing 13)
- RAB31 (RAB31, member RAS oncogene family)
- ACVR1 (activin A receptor type 1)
- JMJD7 (jumonji domain containing 7)
- ERAL1 (Era like 12S mitochondrial rRNA chaperone 1)
- ADH5 (alcohol dehydrogenase 5 (class III), chi polypeptide)
- LOC100505650
- BAZ2A (bromodomain adjacent to zinc finger domain 2A)
- FUBP1 (far upstream element binding protein 1)
- CERS4 (ceramide synthase 4)
- CEP104 (centrosomal protein 104)
- GABRP (gamma-aminobutyric acid type A receptor subunit pi)
- IGF2BP2 (insulin like growth factor 2 mRNA binding protein 2)
- FBXO11 (F-box protein 11)
- PRAF2 (PRA1 domain family member 2)
- C2CD2L (C2CD2 like)
- XK (X-linked Kx blood group antigen, Kell and VPS13A binding protein)
- LOC1720
- RENBP (renin binding protein)
- FBXL15 (F-box and leucine rich repeat protein 15)
- AMDHD2 (amidohydrolase domain containing 2)
- ABCA4 (ATP binding cassette subfamily A member 4)
- IL27RA (interleukin 27 receptor subunit alpha)
- GRN (granulin precursor)
- TBC1D1 (TBC1 domain family member 1)

Down-regulated or lower (24):
- ADCY2 (adenylate cyclase 2)
- ARID4B (AT-rich interaction domain 4B)
- BABAM2 (BRISC and BRCA1 A complex member 2)
- BATF (basic leucine zipper ATF-like transcription factor)
- CCL19 (C-C motif chemokine ligand 19)
- CCL22 (C-C motif chemokine ligand 22)
- CDC14B (cell division cycle 14B)
- CHIC2 (cysteine rich hydrophobic domain 2)
- COL6A1 (collagen type VI alpha 1 chain)
- COPS8 (COP9 signalosome subunit 8)
- DYRK1B (dual specificity tyrosine phosphorylation regulated kinase 1B)
- EGFR (epidermal growth factor receptor)
- GAP43 (growth associated protein 43)
- GET1 (guided entry of tail-anchored proteins factor 1)
- NCK2 (NCK adaptor protein 2)
- NUS1P3 (NUS1 pseudogene 3)
- PPIG (peptidylprolyl isomerase G)
- PSMB10 (proteasome 20S subunit beta 10)
- RAE1 (ribonucleic acid export 1)
- RECK (reversion inducing cysteine rich protein with kazal motifs)
- TNFRSF4 (TNF receptor superfamily member 4)
- ZNF821 (zinc finger protein 821)
- ZNF83 (zinc finger protein 83)
- ZSCAN2 (zinc finger and SCAN domain containing 2)
